Organism: Homo sapiens
Source: Enrichr library LINCS L1000 Chem Pert
Set type: genes differentially expressed after treatment with a drug or compound
Resource: https://clue.io/

Up-regulated or higher (78):
- KRT7 (keratin 7)
- STAT1 (signal transducer and activator of transcription 1)
- MSMO1 (methylsterol monooxygenase 1)
- PAPSS2 (3'-phosphoadenosine 5'-phosphosulfate synthase 2)
- LDLR (low density lipoprotein receptor)
- CAST (calpastatin)
- P4HTM (prolyl 4-hydroxylase, transmembrane)
- POLD4 (DNA polymerase delta 4, accessory subunit)
- NEBL (nebulette)
- CETN2 (centrin 2)
- MYL9 (myosin light chain 9)
- YPEL5 (yippee like 5)
- IFI6 (interferon alpha inducible protein 6)
- XIST (X inactive specific transcript)
- CDKN1A (cyclin dependent kinase inhibitor 1A)
- SLC5A6 (solute carrier family 5 member 6)
- PPL (periplakin)
- RUNX3 (RUNX family transcription factor 3)
- NEDD9 (neural precursor cell expressed, developmentally down-regulated 9)
- TFAP2B (transcription factor AP-2 beta)
- WNT5A (Wnt family member 5A)
- S100A8 (S100 calcium binding protein A8)
- LAT2 (linker for activation of T cells family member 2)
- DEGS1 (delta 4-desaturase, sphingolipid 1)
- SLC1A1 (solute carrier family 1 member 1)
- RUFY2 (RUN and FYVE domain containing 2)
- VDAC1 (voltage dependent anion channel 1)
- FHL2 (four and a half LIM domains 2)
- GNG12 (G protein subunit gamma 12)
- RGCC (regulator of cell cycle)
- NR4A2 (nuclear receptor subfamily 4 group A member 2)
- DCLK1 (doublecortin like kinase 1)
- SMAD3 (SMAD family member 3)
- TNFSF10 (TNF superfamily member 10)
- SGCE (sarcoglycan epsilon)
- TBC1D9 (TBC1 domain family member 9)
- APOD (apolipoprotein D)
- CD24 (CD24 molecule)
- CXCL13 (C-X-C motif chemokine ligand 13)
- SLC6A8 (solute carrier family 6 member 8)
- QPCT (glutaminyl-peptide cyclotransferase)
- GDF15 (growth differentiation factor 15)
- MME (membrane metalloendopeptidase)
- SRPX (sushi repeat containing protein X-linked)
- CYB5A (cytochrome b5 type A)
- CHGB (chromogranin B)
- PLCB4 (phospholipase C beta 4)
- OSBPL10 (oxysterol binding protein like 10)
- CCN2 (cellular communication network factor 2)
- LAMP2 (lysosome associated membrane protein 2)
- SYBU (syntabulin)
- DUSP6 (dual specificity phosphatase 6)
- MS4A1 (membrane spanning 4-domains A1)
- AIM2 (absent in melanoma 2)
- ITGB5 (integrin subunit beta 5)
- LY75 (lymphocyte antigen 75)
- RAP1GAP2 (RAP1 GTPase activating protein 2)
- DDB2 (damage specific DNA binding protein 2)
- CD55 (CD55 molecule (Cromer blood group))
- PLAT (plasminogen activator, tissue type)
- LXN (latexin)
- ABCC3 (ATP binding cassette subfamily C member 3)
- DUSP4 (dual specificity phosphatase 4)
- TRIM2 (tripartite motif containing 2)
- DDIT4 (DNA damage inducible transcript 4)
- CEACAM6 (CEA cell adhesion molecule 6)
- CYFIP2 (cytoplasmic FMR1 interacting protein 2)
- RND3 (Rho family GTPase 3)
- AREG (amphiregulin)
- GSDME (gasdermin E)
- SVIL (supervillin)
- PLXNB2 (plexin B2)
- PHLDA2 (pleckstrin homology like domain family A member 2)
- S100A7 (S100 calcium binding protein A7)
- STOM (stomatin)
- PIP (prolactin induced protein)
- CCNG2 (cyclin G2)
- TM7SF2 (transmembrane 7 superfamily member 2)

Down-regulated or lower (69):
ADISSP, AKR1B10, AKR1C1, AKR1C2, ANP32A, ASF1A, CADM1, CCDC86, CCND2, CCNF, CDC20, CDCA3, CDK1, CHMP4A, CIT, CLEC2B, COL1A2, COL9A3, COPS7A, CPS1, DLGAP5, DLK1, ENPP2, EPHA3, FGA,
FGFR3, FOXF1, GPX3, H2AX, HEY1, HP, ID4, IQGAP2, ITGB1BP1, JAM3, KCNK1, KIF20A, LAPTM4B, LMNB1, LMO4, LRRC17, MGP, MSMB, NDC80, NUDT11, ODC1, OIP5, PKP1, PLA2G2A, PLK1,
POLE2, PSRC1, RHOBTB3, SCRG1, SDC2, SELENOW, SERPINA1, SKP2, SNX5, SPINK1, TEX10, TF, TMEM100, TMPO, TOR1A, TP53, TPBG, TPSAB1, VGLL4

Gene list: LJP007 MCF7 24H-KW-2449-3.33
